LJP006 MCF10A 24H-radicicol-0.12
Homo sapiens, Enrichr library LINCS L1000 Chem Pert

Set type: genes differentially expressed after treatment with a drug or compound
Resource: https://clue.io/

Up-regulated or higher (123):
- ABLIM1 (actin binding LIM protein 1)
- ACKR3 (atypical chemokine receptor 3)
- ADGRG1 (adhesion G protein-coupled receptor G1)
- ALDH5A1 (aldehyde dehydrogenase 5 family member A1)
- ANOS1 (anosmin 1)
- AP1M2 (adaptor related protein complex 1 subunit mu 2)
- AQP3 (aquaporin 3 (Gill blood group))
- ASS1 (argininosuccinate synthase 1)
- BCL6 (BCL6 transcription repressor)
- C1QA (complement C1q A chain)
- C1QB (complement C1q B chain)
- C1R (complement C1r)
- C1S (complement C1s)
- C3 (complement C3)
- CAPN1 (calpain 1)
- CCN5 (cellular communication network factor 5)
- CD14 (CD14 molecule)
- CD163 (CD163 molecule)
- CD24 (CD24 molecule)
- CDH1 (cadherin 1)
- CFB (complement factor B)
- CLCA4 (chloride channel accessory 4)
- CLDN3 (claudin 3)
- CLDN7 (claudin 7)
- CLIC3 (CLIC family member 3)
- CRABP2 (cellular retinoic acid binding protein 2)
- CSTA (cystatin A)
- CTSB (cathepsin B)
- CTSK (cathepsin K)
- DCN (decorin)
- DPT (dermatopontin)
- EEF1A2 (eukaryotic translation elongation factor 1 alpha 2)
- EFNA1 (ephrin A1)
- ENPP4 (ectonucleotide pyrophosphatase/phosphodiesterase 4)
- EPS8L2 (EPS8 signaling adaptor L2)
- ESRP1 (epithelial splicing regulatory protein 1)
- F11R (F11 receptor)
- FABP4 (fatty acid binding protein 4)
- FBLN1 (fibulin 1)
- FCGBP (Fc gamma binding protein)
- FXYD3 (FXYD domain containing ion transport regulator 3)
- GAS1 (growth arrest specific 1)
- GAS6 (growth arrest specific 6)
- GCLC (glutamate-cysteine ligase catalytic subunit)
- GJA1 (gap junction protein alpha 1)
- GLUL (glutamate-ammonia ligase)
- GNPTAB (N-acetylglucosamine-1-phosphate transferase subunits alpha and beta)
- GPX3 (glutathione peroxidase 3)
- H1-2 (H1.2 linker histone, cluster member)
- H2AC6 (H2A clustered histone 6)
- H2BC12 (H2B clustered histone 12)
- HMOX1 (heme oxygenase 1)
- HOPX (HOP homeobox)
- IFI27 (interferon alpha inducible protein 27)
- IFITM1 (interferon induced transmembrane protein 1)
- IGFBP5 (insulin like growth factor binding protein 5)
- KRT13 (keratin 13)
- KRT19 (keratin 19)
- KRT23 (keratin 23)
- KRT4 (keratin 4)
- KRT6A (keratin 6A)
- LGALS3BP (galectin 3 binding protein)
- LRRC1 (leucine rich repeat containing 1)
- LYPD3 (LY6/PLAUR domain containing 3)
- MAP7 (microtubule associated protein 7)
- MB (myoglobin)
- MFAP5 (microfibril associated protein 5)
- MTSS1 (MTSS I-BAR domain containing 1)
- MUC1 (mucin 1, cell surface associated)
- MYL9 (myosin light chain 9)
- MYO5C (myosin VC)
- NEAT1 (nuclear paraspeckle assembly transcript 1)
- NIPSNAP1 (nipsnap homolog 1)
- NUPR1 (nuclear protein 1, transcriptional regulator)
- NXN (nucleoredoxin)
- OSR2 (odd-skipped related transciption factor 2)
- P4HTM (prolyl 4-hydroxylase, transmembrane)
- PAM (peptidylglycine alpha-amidating monooxygenase)
- PAPSS2 (3'-phosphoadenosine 5'-phosphosulfate synthase 2)
- PDGFRL (platelet derived growth factor receptor like)
- PDLIM1 (PDZ and LIM domain 1)
- PERP (p53 apoptosis effector related to PMP22)
- PLA2G2A (phospholipase A2 group IIA)
- PPBP (pro-platelet basic protein)
- PPL (periplakin)
- PROM1 (prominin 1)
- PRR15L (proline rich 15 like)
- RARRES1 (retinoic acid receptor responder 1)
- RARRES2 (retinoic acid receptor responder 2)
- RGCC (regulator of cell cycle)
- RHOBTB3 (Rho related BTB domain containing 3)
- RNASE1 (ribonuclease A family member 1, pancreatic)
- RND3 (Rho family GTPase 3)
- S100A14 (S100 calcium binding protein A14)
- S100A4 (S100 calcium binding protein A4)
- S100A8 (S100 calcium binding protein A8)
- S100A9 (S100 calcium binding protein A9)
- SCNN1A (sodium channel epithelial 1 subunit alpha)
- SEL1L3 (SEL1L family member 3)
- SERPINF1 (serpin family F member 1)
- SLPI (secretory leukocyte peptidase inhibitor)
- SOX4 (SRY-box transcription factor 4)
- SPINT1 (serine peptidase inhibitor, Kunitz type 1)
- ST6GALNAC5 (ST6 N-acetylgalactosaminide alpha-2,6-sialyltransferase 5)
- SULT1A1 (sulfotransferase family 1A member 1)
- SYNE2 (spectrin repeat containing nuclear envelope protein 2)
- TAX1BP3 (Tax1 binding protein 3)
- TCEA2 (transcription elongation factor A2)
- TCTA (T cell leukemia translocation altered)
- TGFBI (transforming growth factor beta induced)
- TMEM45A (transmembrane protein 45A)
- TNFSF10 (TNF superfamily member 10)
- TNNC1 (troponin C1, slow skeletal and cardiac type)
- TP53 (tumor protein p53)
- TPD52 (tumor protein D52)
- TPM1 (tropomyosin 1)
- TRAPPC6A (trafficking protein particle complex subunit 6A)
- TRIM22 (tripartite motif containing 22)
- TSC22D3 (TSC22 domain family member 3)
- TXNIP (thioredoxin interacting protein)
- VAMP8 (vesicle associated membrane protein 8)
- VLDLR (very low density lipoprotein receptor)
- ZSCAN18 (zinc finger and SCAN domain containing 18)

Down-regulated or lower (39):
HMGA2, SNAP25, ANXA5, ODC1, VIM, REG1A, DCTD, TMEM97, TFAP2B, EGR1, SCML1, KIF14, RFC2, PSMD4, TESC, IER2, FGFR4, EGR3, STK17A, SPRY2, NT5DC2, PRSS3, HMGB2, TACC3, RPL36,
NPY, TNC, ANO1, TMEM158, NFIB, GEM, IGF2BP3, LCP1, FOSL1, LSM5, GALNT6, PHLDA1, TSPAN8, STX1A
